Set: K562 THALIDOMIDE 100NM 24H
Species: Homo sapiens
Database: Enrichr library Sciplex Drug Perturbation Signatures 2025
Set type: genes differentially expressed after treatment with a drug or compound
Resource: https://jaspar.elixir.no/

Up-regulated or higher (499):
AAK1, ABCA3, ABO, ACO2, ACSM3, ACTR10, ADAM17, ADAMTS14, ADGRB3, ADGRV1, ADIPOR2, AGFG1, AGO3, AIG1, AKAP11, ALDH1A2, AMMECR1, ANAPC10, ANAPC4, ANK3, ANKRD28, ANKRD37, ANP32A, ANXA11, AP1G1,
AP2B1, APOE, ARFGEF2, ARHGAP11B, ARHGEF2, ARID1A, ARID1B, ARTN, ASXL2, ATAD2, ATF5, ATF6, ATG5, ATG7, ATM, ATP1B3, ATP2C1, ATP6V0A2, ATP6V1A, ATXN7L1, AVL9, BAZ1B, BAZ2B, BCOR, BCR,
BIRC6, BLOC1S6, BMP2K, BRCA1, BRD4, BRWD3, BST2, CA8, CABIN1, CAMKMT, CANX, CAPN1, CAPZA2, CASP6, CCNL2, CD47, CDK19, CDK5RAP2, CEP120, CEP170, CEP250, CEP350, CERS6, CHD4, CHPT1,
CIRSR, CIZ1, CKAP5, CLASP2, CLCN3, CLSTN1, CMC4, CNKSR3, CNNM2, CNOT10, CNTRL, COA1, COLGALT1, COMT, COX15, COX6A1, CPEB1, CPPED1, CPSF4, CREB1, CRKL, CRLF3, CTDSPL, CUL5, CUX1,
CYRIB, CYTH3, DCAF7, DDIT4, DDX18, DDX46, DENND6A, DGCR8, DHDDS, DHX32, DIDO1, DIPK1A, DNAJC2, DOCK8, DOCK9, DOT1L, DROSHA, DYM, DYNC1H1, ECM1, EDC3, EFCAB14, EFR3A, EGFL7, EHBP1,
ELOF1, ENSA, EPB41, EPC1, ERC1, ETF1, ETV1, EXOC4, EXOC6, EZR, FAM222B, FANCA, FANCI, FASN, FBXL13, FBXO34, FBXO42, FBXW7, FCHO1, FNBP1, FNDC3B, FRYL, FXR1, G3BP1, GAB2,
GALNT2, GATA2, GDNF, GGT7, GIT2, GLO1, GMPR, GNPDA1, GOLGA4, GPATCH8, GPBP1, GSE1, GTF2E2, GTF2H3, GULP1, H2AC6, HAUS8, HBS1L, HECW2, HERC1, HERC4, HMBOX1, HNRNPF, HS2ST1, HSDL2,
HSF1, HSPA5, HSPA8, IGF2BP3, IMMP2L, ING3, INO80, INTS4, ISG20L2, ITCH, KANSL1, KCNQ5, KDM2A, KDM6A, KIAA0232, KIF13A, KIF18B, KLHL20, KLHL22, KMT2A, KMT2C, KMT2E, KNTC1, KPNA1, KPNB1,
LARP4B, LIN52, LNPEP, LONP1, LONP2, LRCH1, LYL1, LYSMD3, MACC1, MACO1, MADD, MAP4K3, MAP7, MAPK14, MAPK8IP3, MAPKAP1, MAU2, MAVS, MCEE, MCM6, MCU, MED13L, MED15, MGST3, MICAL3,
MICALL2, MLH1, MLLT10, MND1, MRPL52, MTF2, MYO3B, N4BP2L2, NAA11, NADK, NANS, NBAS, NCOA1, NCOR1, NDUFS5, NEBL, NECTIN2, NF1, NFAT5, NFATC2, NFX1, NIPBL, NLK, NLRP1, NMT1,
NOP53, NOSTRIN, NPLOC4, NRF1, NUCKS1, NUP133, NUP214, OLA1, OSBPL9, OSTC, OXSR1, P4HA1, PACSIN2, PARD3B, PBRM1, PCDH9, PCDHB16, PCED1B, PCM1, PCNX4, PDE4DIP, PDE7A, PDE8A, PDS5A, PDXK,
PEDS1, PEX6, PFDN1, PHACTR4, PHC3, PHKB, PIGG, PIGN, PIK3CB, PIP4K2A, PKN1, PLD3, PLEC, PLEKHA2, PLEKHA5, PLEKHB2, PLOD1, PMM2, PNISR, POLR3A, PPA2, PPIA, PPP2R2A, PPP2R2D, PPP2R5B,
PPP3CB, PPP6R2, PPP6R3, PRAME, PRC1, PRDM2, PRKAA1, PRKN, PRKRIP1, PRR11, PTBP2, PTH2R, PTPRJ, PTPRS, PUDP, PUM1, R3HCC1L, RAB10, RAB11FIP1, RAB1A, RAB3GAP1, RAB6A, RABEP1, RAD51B, RAD54L,
RAI14, RALGAPA2, RAP1GDS1, RAPGEF2, RBM23, RBM25, RBM6, RCSD1, RFX3, RGS20, RHCE, RHOBTB3, RHOH, RIOK3, RNASE3, RNF24, RNF38, RPL11, RPL15, RPL27A, RPL3, RPL5, RPN2, RPP38, RPS10,
RPS13, RPS3, RRM1, RUFY2, RUVBL2, SAMD1, SARS2, SART3, SCAF11, SCARB1, SCN9A, SDC3, SEC24C, SEC63, SEL1L, SELENOI, SENP6, SENP7, SEPTIN11, SEPTIN7, SERGEF, SKP1, SLC20A2, SLC25A37, SLC29A2,
SLC2A13, SLC43A1, SMARCC1, SMG9, SNAPC1, SNRPA, SNX1, SNX14, SNX9, SORBS1, SORCS1, SORT1, SPATC1L, SPC25, SPIRE1, SPOP, SPRED2, SPTB, SQLE, SRRM1, SRSF4, SS18, STAT5B, STEAP1B, STXBP5,
STYXL1, SUGP2, SUPT3H, SUSD1, SYAP1, SYNGAP1, SYNJ2, SYPL1, TALDO1, TAOK3, TBC1D19, TBC1D5, TCEA1, TESK2, TEX15, THRB, TIMELESS, TK1, TLK2, TLN1, TMED9, TMEM117, TMF1, TNIK, TNRC6C,
TONSL, TPT1, TRAPPC9, TRIB3, TRIM33, TSEN2, TTC17, TTC9C, TUSC3, TXNIP, UBA2, UBAC2, UBE2B, UBE2Q2, UBN2, UBR4, UBTF, UHMK1, UNK, UPF2, UQCRH, USP24, USP3, USP33, USP34,
USP48, USP6NL, USP8, UTP4, VIRMA, VOPP1, VPS13B, VPS26C, VPS41, VPS53, VWDE, WASHC5, WDFY2, WDR11, WDR12, WDR59, WDSUB1, WT1, WWOX, XKR3, XPO1, XPO6, XPO7, YARS1, YLPM1,
YME1L1, YTHDF2, YWHAZ, ZBTB35, ZC3H14, ZC3H6, ZC3H7B, ZC3HC1, ZCCHC24, ZER1, ZFP36L2, ZFYVE28, ZMYND8, ZNF100, ZNF124, ZNF207, ZNF239, ZNF282, ZNF398, ZNF518A, ZNF609, ZYG11B, ZZEF1, ZZZ3

Down-regulated or lower (498):
NAV1, BMPR2, XXYLT1, STAMBP, COPB1, BRAF, REPS1, KAT6B, MINDY3, GSTCD, SIK3, VPS36, CCDC47, SUPT6H, GSK3B, TNKS, COP1, PTPN7, FLVCR1, ZFPM2, BRIP1, HSP90B1, TET1, DAG1, SP3,
TOP2A, UCK2, TFCP2, DHCR24, IGF2R, ARID3A, MTDH, FARSA, SCAF4, MDH2, RPL18, UIMC1, RARS2, LUC7L, ZNF644, SLC37A3, HACD3, ANKRD13C, NOP58, ZFAND3, FTO, SAE1, EIF3H, CANT1, PDIA4,
VHL, TNRC6B, DIP2B, GAPDH, NACC1, TASOR2, AHI1, JUP, WNK1, ABCC4, ABL1, MIS18BP1, NUP210, DPY19L3, NUP153, RARS1, UBE2G2, HEATR1, KDM4B, SLC35F5, FASTKD1, HNRNPH1, KYAT3, HLCS, EML4,
UFD1, RHEB, CCDC91, HBA1, TAF15, GPHN, VCL, CHCHD3, SMC1A, ATP2A2, LRPPRC, EEF2K, UBE2D3, PKP4, LIMS1, EEA1, GRAP2, FYCO1, KTN1, SLC39A9, CALN1, SSBP3, SETX, SLC5A3, CTNNA1,
MBOAT7, NFE2, SETD2, RNF213, NFIA, CTIF, SETD5, MYO1E, ECPAS, XPC, OCIAD1, TMOD3, PRKCA, JARID2, ZNF804B, HECTD4, TENT4B, CNTNAP2, PRKCB, RPL28, SPAST, ELOVL6, CRPPA, SUCLG2, MIB1,
ZNF148, EIF3I, THSD4, TAC4, EGLN1, MEIS2, CFH, RSL24D1, QSOX1, RABEPK, ATP1A4, FXN, STAG2, KHDRBS1, SFSWAP, DDX6, GABRG3, POLR1A, CSNK2A2, CCDC57, RBBP8, CLIP1, TEAD1, CRK, ZNF106,
TULP4, MCF2L2, ZFR, UBE2O, GCN1, SLC25A3, ERP44, GIGYF2, USP15, FAM135A, CBX1, CELF1, EIF5B, DDI2, SPTLC2, CREB5, DFFA, BCLAF1, TMBIM6, DYRK1A, MAP1B, PITPNA, PDE3B, GART, DENND1A,
CAPRIN1, PACS1, DBF4, FHOD1, TCF3, FAM13A, TPR, SCAI, ELL2, ADAMTS3, SLC38A1, SIPA1L3, ANKRD17, ST6GAL1, TCAIM, VEPH1, CEP57L1, NCOA4, FLNA, DDX17, ADGRE2, CPSF7, LATS1, ATXN2, KLHL23,
CDK6, RBM15, ASAP1, ECE1, MYDGF, GTF2F2, TRMU, ASF1B, TGOLN2, MEIOB, APTX, DOCK7, NFE2L2, CLTC, ZNF638, ECHDC1, MTOR, LYRM4, SLC25A21, BCAT1, RHD, HIVEP1, BSG, PKN3, EIF2S2,
DAAM1, ZNF121, CAMSAP1, ADAM10, STAU1, YES1, TRAP1, CTR9, TAGLN2, PABPC1, RBL1, FBXO17, TGFBR3, YWHAQ, LIN28B, PDCD6IP, PDZD2, CDYL, ATP6V0A1, FGF13, CCDC138, MKLN1, HSPA9, TRA2A, ACACA,
PSMA1, UBR3, RAB3GAP2, SAMD4A, TET2, TAF12, SLC7A6, PRKDC, EHMT1, NCAM2, RPL7L1, DNM2, PPP1CA, LRSAM1, SEMA4B, OTUD5, HUWE1, MRPL13, LIMK2, SCFD1, CENPF, KRT8, ODR4, P2RX1, ANKS1A,
BCKDHB, ZCCHC7, CLEC16A, GOLM2, TAF1, PIEZO1, JAK1, ASH2L, PEAK1, ACTR2, SH2B3, EIF4B, MAML2, IMMP1L, RSBN1L, ATP2B1, MEF2C, RC3H2, CDC42BPB, MUSK, JAK2, MTHFR, RNF149, KDM7A, ELF4,
VIM, FTL, EIF2B3, ATP11C, MOB3B, RO60, DST, DIAPH1, KAT2B, THUMPD3, SINHCAF, MBD5, DNAJC5, ZC3H7A, CSE1L, PXDN, DHX15, RANBP2, CBFA2T2, MAST2, NFATC3, MTA3, CCDC88A, DAPK1, TMEM230,
MLXIP, TMPO, PRKAR1B, YDJC, PSMD11, SEPTIN9, TMEM120B, MCCC1, ACTN4, SMARCA4, RILPL1, PTRH2, FNBP4, NDUFV1, CMPK1, MTCL2, ANAPC5, ILF3, CDK8, MBNL1, RBM26, MAGI3, GGPS1, GCLM, DDOST,
TMCC1, CORO2A, WASF2, SLC1A5, PRRC2C, POM121C, CNOT1, SMYD3, LEPROT, TATDN1, ABHD2, GCC2, BMPR1A, MTPN, MMS22L, HYOU1, SPTBN2, NOL9, ABHD5, MSI2, SLC35D4, MTFR1, PPP1R9B, TPX2, FAF2,
SLTM, MPP2, RDX, PPP4R1, PDSS2, LDHB, ANKRD27, PKN2, FNIP2, RCOR3, PTGES3, ZC3H13, PPP2R5C, SLC39A11, FCGR2A, LUZP1, RPL30, TMEM87A, GPC5, CCDC174, UBR5, NPTN, KAT6A, AK1, CENPE,
ZFC3H1, PCSK6, NBEAL1, STON2, UBR1, GLUL, RPS17, KDM1A, NUP54, RABGAP1L, TBCK, CHD7, TFRC, PAFAH1B2, PPM1G, HDAC6, CD2AP, IFT25, CMBL, SPATS2, CUTA, NAP1L1, ARL15, URB1, CCNI,
JMJD1C, ATAD5, SLC6A6, ADCY7, SLC30A5, WDR26, UBAC1, COPA, VPS13A, YEATS2, TRIP12, STRN3, MARCHF6, TANC2, KDM2B, NCOA3, HIP1, ARHGAP17, PRKCSH, RETREG3, PPARD, MRPS18B, IQGAP1, ETNK1, SCYL2,
SKAP2, VKORC1L1, UGDH, SZRD1, CBFB, PLCL1, MRPS25, MAP3K4, MACF1, CORO1C, E2F3, TENT2, DOCK11, RPLP0, PPIL2, FAM171A1, STIL, SERF2, TAF1D, TBC1D14, TUBB6, STAT2, ZNRF2, LMBR1, ZFPM1,
POLR1B, TNPO3, RAPGEF1, KDM5A, MYCBP2, TOP3A, BLM, DENR, UTP20, TYW1, MARK2, TNFAIP8, HNRNPA3, PTPN12, EIF1, FYB1, LCOR, CLINT1, EVL, SDF4, XPO5, PHF20, USP32
